Medroxyprogesterone acetate_SW 1088
Homo sapiens, Harmonizome dataset Tahoe Therapeutics Tahoe 100M Perturbation Atlas

Medroxyprogesterone acetate perturbation in SW 1088 cell line (Tahoe Therapeutics)

Set type: drug perturbation
Association: gene-drug perturbation associations by differential expression of gene following drug perturbation
Measurement: gene expression by RNA-seq

Increased expression (100):
TGFBI, FN1, FTH1, SERPINE1, LOX, EGFR, COL6A3, AGAP1, PDIA3, HMGA2, CXCL8, TNS3, NCOR2, HIP1, MAP1B, LOC112694756, ADM, TFPI, FLNA, PKM, IMMP2L, IGFBP7, ECE1, FGFR2, POTEF,
AKAP12, ARRDC3, LOXL2, SRPK2, GLG1, YWHAG, PGK1, HIPK2, VDAC1, ZFHX3, EEF1G, EXOC4, ATP2B4, BRWD1, CBFA2T2, MKLN1, DOCK1, PRRC2B, GOLGB1, COL6A1, ITGA3, ROBO2, PIK3R1, SUN1, MPRIP,
RICTOR, PLOD1, MAGI2, PDXDC1, ACTG1, TTC17, MYADM, COG6, SDK1, PHLDA1, APP, AOPEP, MTDH, MAML2, MAP4K4, PHF14, PTPN12, IRAK2, TTC28, ITFG1, WNK1, FYN, MTMR3, TBC1D5, CDK6,
TBC1D8, ENO1, EFNA5, TLN1, DPYSL2, OSMR, SPATS2L, TRERF1, BAZ2A, FAM20C, APLP2, VPS72, LASP1, SRGAP1, PRMT2, ALK, CCND1, MBNL1, SYNPO, SP4, TANC2, TOMM7, EGLN3, FAM120A, MYH9

Decreased expression (100):
HSPA5 TMSB10 KCNMA1 TRIO ATP13A3 TENT5A COL1A2 SLC16A1 IGFBP3 HYCC1 P4HA2 VIM TIMP3 UBC CADM1 PTMA HNRNPA2B1 CALD1 ELL2 COL1A1 POLR2A MMAB LMNA H3-3B TRA2A
KMT2E ARID4B EIF1 CANX PAN3 HIF1A SDC4 YWHAZ FRMD4A CLIC4 S100A9 MT2A ZFC3H1 UBE2H HIBADH SERPINE2 FTL SLC8A1 SEC22A SEC24D TAX1BP1 HMGB2 GLIS3 RPL37A SHB
PRELID2 OGA CLINT1 ATP11B DYM IFRD1 TMSB4X MAPK8 CSNK1A1 TPT1 MARCHF6 PPP6R3 NOP58 RACK1 MATR3 AVL9 CALR P4HB GORASP2 CAMTA1 TPD52 RPS12 RASA3 ARL6IP1 JAG1
SEMA5A TFG AHNAK BMERB1 COLEC11 LUC7L2 DENND4C DNAJC2 HSP90B1 SPDYA PJA2 NUCKS1 NIPBL RPL28 VCL TMEM41B FNDC3B KLF7 WTAP ANO10 POT1 GOLGA4 ASH1L RPL31 PDIA6
